Organism: Homo sapiens
Source: Enrichr library LINCS L1000 Chem Pert
Set type: genes differentially expressed after treatment with a drug or compound
Resource: https://clue.io/

Up-regulated or higher (155):
ZNF91, SEMA4C, ADH1B, MXI1, SNX2, PPL, WBP2, TPP1, C1RL, SULF1, MNDA, C14orf132, LXN, VAT1, SERPINF1, MFAP5, APOD, MAN1A1, MYO1D, DIP2C, PNRC1, PROS1, ABI1, GPRC5B, SH3BGRL,
CCN3, ANXA4, COBLL1, HMOX1, FZD5, INSIG1, ALDOB, CEBPD, MAPT, DPP4, COL11A1, ADIRF, ANGPTL2, MARCHF6, TDO2, RRAGD, CELF2, ORAI3, IFITM1, CAMLG, PLAAT3, ACKR3, ZNF292, MAP3K8, SLC7A7,
SULT1A1, PBXIP1, RAB29, CYBB, TRAPPC6A, SWAP70, LUM, GSE1, KLHL24, AHNAK2, LAMP2, NPC2, AIF1, CTSA, WASHC4, VCAN, NQO2, DBI, C1S, IFI6, IRS2, COL10A1, MME, AEBP1, CREB1,
SERINC5, PAX6, RAB17, AMDHD2, NOX4, ASPN, ECHDC2, SCD, PHYH, GPNMB, CFB, GPR137B, PSAP, IDH1, ENPEP, RPL31, EIF2S3, ECM2, LOC220594, PIEZO2, TSC22D3, BLVRB, FOXO4, NR4A2, SELENOP,
OSBPL10, LAMB2, NEU1, S100A9, DNASE2, GRN, N4BP2L1, DCN, CDIPT, ABHD4, ASS1, CLN3, ANKRD36B, C1R, GCH1, BEX4, TM7SF2, EXPH5, SCNN1A, CCNG2, HOXC6, CPT1A, ALOX5, GDF15, CFD,
CDK19, YPEL5, THBS2, GLS, ADA, SOX4, CTSK, CARHSP1, STON1, NUPR1, SERPINB9, PTGIS, ALDH3A2, CAPN1, MKNK1, ATP2B4, RUNX1, GAA, RNASE4, S100A8, RARRES2, MCOLN1, PDXK, CSTA, BPHL,
BLNK, RAP2A, INSR, F13A1, ANKRD10

Down-regulated or lower (100):
ABCE1, ALCAM, ALDH1A1, ANXA3, ASCC3, BOP1, CCN1, CCND1, CCND3, CCNE2, CDC25A, CDC6, CKAP4, COL9A3, CSE1L, CTPS1, CXCL8, CYTL1, DKK1, DLC1, DNM1L, DONSON, DPH2, DTL, EDN1,
EIF5A, F3, FOSL1, GAL, GALE, GBP1, GINS2, GLIPR1, GNAS, GSTM3, HIGD1A, IFRD2, IGFBP7, JUN, KCNJ16, KIF20A, KRT7, LAPTM4B, LIMA1, LPAR1, LRRC17, LRRC59, MAFF, MARCKS, MCM10,
MCM2, MCM4, MCM5, MGLL, MRTO4, MYC, MYCBP, MYO10, NETO2, NME1, NRP1, PAICS, PBK, PDE8B, PFAS, PHLDA1, PKIA, PLK2, PLOD2, POLE2, PPIF, PSME3, RFTN1, RGS1, RGS4,
RRM2, SCGB2A1, SERPINE1, SERPINE2, SFRP1, SHCBP1, SLC16A3, SLPI, SNRPB, SPATS2L, SRGN, SRI, SRM, ST3GAL5, STK17A, TCN1, TGFBR2, TGM2, TIMP3, TLE4, TM4SF1, TNC, TUBB4B, WNT5A, YWHAE

Gene list: LJP006 HS578T 24H-WZ-4-145-10
